CPC006 HT29 24H-vorinostat-11.1
Homo sapiens, Enrichr library LINCS L1000 Chem Pert

Set type: genes differentially expressed after treatment with a drug or compound
Resource: https://clue.io/

Up-regulated or higher (243):
ABCC3, ABR, ACAT2, ACOX1, ACTR1A, ACVR2B, ACVRL1, ADAM17, ADAM20, ADCYAP1, ADH5, ADORA2B, AHCYL2, AKAP1, AKAP10, AKAP9, AKR1C2, AKR1C3, ALAS1, ALCAM, ALDH1B1, ANGPTL2, ANGPTL4, ANKMY1, ANKRA2,
ANXA2P2, AOC3, AOX1, APBA1, APBB2, APIP, APOC4, APOE, APRT, ARHGAP11A, ARHGAP12, ARHGAP28, ARHGDIA, ASCC3, ATF5, ATF7IP, ATP6V0A1, ATP6V0A2, ATXN2L, AVEN, BABAM2, BCL7C, BEST2, BFSP2, BHMT2,
BIRC2, BRD3OS, C11orf71, C1orf116, C1orf35, C9ORF38, CA12, CACNA1D, CACYBP, CALD1, CAPN10, CAPN9, CASQ2, CBLL1, CCDC144A, CCDC177, CCDC59, CCKBR, CCNA1, CCNA2, CCND2, CCNJL, CDC20, CDK10, CDK13,
CDKN2A, CDO1, CEP104, CEP68, CFH, CFI, CHD8, CLEC16A, CLU, CMPK1, COL18A1, COL1A1, COPE, COPS7B, COPS8, COPZ1, CPNE3, CRH, CRISP1, CS, CSAD, CTAGE11P, CTNNA1, CUL4B, CXCL10,
CXCL5, CYP2E1, CYP39A1, DAPK1, DCAF11, DDX27, DDX31, DDX52, DHRS12, DKK3, DLGAP2, DMTN, DNMT3L, DPM2, DPT, DST, DTX2, DYRK2, DYSF, ECEL1, EDEM3, EI24, ELK1, EMG1, EN2,
ENSA, EPHA3, EPN2, ERBB3, ETV2, ETV5, FAM168B, FAM174C, FAM182B, FAM53C, FBXL14, FBXO24, FOSL2, FSHB, FZD9, FZR1, GADD45A, GALR2, GHR, GK, GNAI3, GOLGB1, GP6, GRM1, GTF2E2,
GTF2H3, GUCY1B1, GUCY1B2, H2AX, H2BC4, HAB1, HIGD1B, HK2, HLA-F-AS1, HMGXB4, HMOX2, HOXC5, IDH2, IFT122, IGFBP1, IKBKB, INKA2, IPO7, ISG20, ITFG1, ITGA2, ITSN2, JAG2, KDM6A, KIAA0753,
KIT, KLHL26, KYAT3, LIG3, LMF2, LMX1B, LPAL2, LST1, MACROH2A1, MAP2K2, MAP3K4, MARS1, MBNL2, MEAK7, MEIS3P1, MIA2, MPC2, NABP1, NBR1, NOTCH1, ODR4, P4HA2, PACSIN3, PAGR1, PKP3,
PLPBP, PLS1, PLXND1, PMM2, POGLUT2, PPBP, PPIG, PPP1R3D, PPP3CB, PRCP, PRRC2A, PTPN12, PTPRF, PWP1, RAB3GAP2, RASL12, RELB, RMC1, SDHAF3, SEPTIN6, SLC17A7, SLCO5A1, STK10, SZRD1, TAF1A,
TAF9B, TBXA2R, TCP10L3, TEDC2, TOB2, TRIM2, VCAM1, VWA7, WWC2, XK, ZC3H7B, ZKSCAN4, ZNF492, ZNF586, ZNF593, ZNF821, ZNF83, ZNF91

Down-regulated or lower (232):
TDRD3, AASDHPPT, HS6ST1, APOC2, VAV3, PCM1, DTNA, EFCAB14, NUDT21, SMAD3, ADRB3, GOLIM4, DSCC1, JPT2, CR2, KHDC4, CAPN2, ACTR5, CROCC, INTS15, NR3C1, SHB, NIPSNAP1, DPYSL4, ARID3B,
SMNDC1, NIPSNAP2, ATP6V1E1, AP1S1, DGKA, ACKR1, CDC123, ACTN4, NUSAP1, RFX5, EBP, ASGR1, CHRNA4, NUP133, FEV, GPR137, DDX3X, CCL18, LPGAT1, EED, DSP, ALDOA, AKR7A3, ANKRD55, DCAF8,
DPF2, TMCO1, FAM13A, FKBP4, BLCAP, DUSP4, HSPB1, CHL1, CTRL, BRD3, CCL5, CDC14A, GATA3, CACNG2, GFPT1, UBE2L6, CASKIN2, ARID5A, USP14, NRAS, GART, SH3BP5, CEP57, GABRP, CRIM1,
ADH1A, ALX3, ENAH, CDHR1, IFNA2, DDIT4, ADM, FXYD7, SLC25A46, NCK2, AKTIP, BCR, SNU13, RBM48, FERMT2, TXNL4B, DAXX, BMP1, GAPDH, EPHA3, MSH6, BLK, AKR1C1, GPATCH1, BCL2L10,
PSMD10, RBM6, ZDHHC6, HAUS5, GDF5, GPR161, APOBEC3G, CMKLR1, CDX1, CLIC3, CDKN1C, HMG20B, GLUD2, CLXN, ATXN3, IQSEC3, DNAH17, CTSE, TCERG1, GHITM, EHMT1, ARID5B, MYL9, ZNF589, ATRX,
HILPDA, BAHD1, ELK4, URI1, EPO, RAC2, VPS72, CD47, CHD3, EIF2B1, MRPL19, ACVR1B, COA1, CLPTM1, DMD, GABRR2, ATP6V1D, TUBB6, FOXD2, CAMK2G, CD44, ADGRE3, EXOSC4, CLEC1B, DDX6,
NOS3, MVB12B, ADK, BUB1B, CTNND1, CDV3, MYO1F, IGF2R, AIP, FGFR2, FAM171A1, CSTF2T, FDFT1, BBIP1, DCLK2, CSPG5, ADAM28, BRF2, EXOSC2, HR44, ADGRB1, HAVCR1, PLEKHH3, CABIN1, CCNH,
GLRX3, FBLN2, EXTL3, BMP5, H3C11, CCZ1, KAZN, ATP2A3, TMEM242, ATP5MG, STAT5B, MAB21L4, ARID4A, ARAP2, UBE3C, DPP6, CTTN, GAP43, TNIP1, TIMM9, TSPAN3, CLCA1, ASMT, GAS2, H3C8,
HSD17B11, PRR15L, ASIC2, CD6, ADCY1, FPGT, DEGS1, ARHGAP25, WNT6, CPSF1, CNN3, HINT1, SPTAN1, APEH, CAP2, FKBP1A, BBS9, MYBL2, AGER, ANPEP, FBXO42, MNAT1, NPRL2, COBLL1, CRYZ,
CDC42EP2, FASLG, CBX3, CBS, ABHD17A, HFE, EIF4A1
